Gene list: AK 7
Species: Homo sapiens
Database: Harmonizome dataset DeepCoverMOA Drug Mechanisms of Action
Link: https://pubchem.ncbi.nlm.nih.gov/compound/1328033
Set type: drug perturbation
Association: gene-small molecule associations by differential expression of gene following small molecule perturbation
Measurement: protein expression by mass spectrometry

High expression (100):
CEMIP, ZNF496, NRP1, MT2A, GPRASP2, CEP57, KLHDC3, VDR, SERPINC1, MT1E, MT1X, AFG1L, ASIC1, NIBAN1, MSX1, FBXL17, ADAM22, ZFP90, TINAGL1, MT1L, CFAP410, GAS6, FNIP1, TRIM7, IGSF8,
ABHD3, ABHD2, MTSS2, DCLRE1A, ARL13B, RABAC1, MYH16, NPDC1, EXPH5, ZNF618, JMJD4, TFAP2C, GATD1, NTSR1, UPP1, CYP24A1, SERPINE1, ZNF525, SLC5A3, GINM1, ABTB3, CAPN15, SLC7A11, FAM53C, MPHOSPH9,
MT-CO2, ZNF451, SOX13, PCK2, SRGAP3, MICAL2, BCAR3, TP73, SNX24, RBPJL, POC1B, ZBTB41, ZFYVE28, YPEL5, UNC5B, FAM110C, C1orf226, ZNF561, MPV17, CLASP1, H2AC21, DEAF1, IRF2, SLC38A2, GPT2,
PPT2, MACIR, CCDC9B, PHGDH, MTHFD2, TM2D3, DNMT3B, SLC35F3, NT5E, CKM, COXFA4, MBLAC2, ASNS, RNASEH2C, HEMK2, PET100, SMIM19, BDP1, LRP6, PSAT1, RPS6KC1, APOBEC3B, CLIC4, CYBA, CNEP1R1

Low expression (98):
ABCA13, AZGP1, CADPS2, HMGCR, RAP1GAP, POLH, MOCS1, HMGCS1, MSMO1, RNF220, AREL1, CCDC28A, PITX1, SQLE, CIC, AGAP1, RNF145, LIX1L, SNTB1, ZRANB1, ERBB3, INPP5J, PEX26, ZNF581, FBXL3,
PROSER3, BRWD3, SLC35C1, OASL, TFDP2, SYDE1, LCORL, IDI1, NNT, PEX7, CCDC85B, MARCHF7, PRMT2IP, LANCL3, SLC35A5, PARP16, HSD17B7, SESN1, RAP1B, KATNIP, DONSON, BPTF, SCD, TTC13, CFAP36,
KSR1, LDLR, ICOSLG, ATG4A, TSPAN3, RARA, KBTBD11, EPB41L5, COQ10B, PRKAA2, CNST, ITGB1BP1, DNLZ, VPS37B, USP19, MVK, PALB2, CAPN5, GPRC5B, RNASEL, CALU, BLOC1S3, MIB2, TMX2, FAM3C,
GLT8D1, PEG10, PXMP4, CAPN6, TSPAN4, SYBU, MAGEA6, SREBF2, SLC4A11, SCAP, SLC44A2, GRAMD1A, KRTCAP3, TACC3, ZWINT, TRMT2B, HROB, ZBTB5, FBXL8, ARHGEF4, FSIP2, S100A2, FADS1
